Organism: Homo sapiens
Source: Enrichr library LINCS L1000 Chem Pert
Set type: genes differentially expressed after treatment with a drug or compound
Resource: https://clue.io/

Up-regulated or higher (38):
COL6A2 CDKN1A AKR1C3 ROBO1 THBS2 STEAP1 NFKBIA ATF5 DUSP4 S100P CFLAR LYZ TUBB6 ACTA2 BRD2 TOB1 TNFAIP3 CXCL8 TNC CSNK1E NR4A3 MOCOS COL1A1 MAGEA6 ASPH
COL3A1 MME FAS COL6A3 MXRA5 GRWD1 MAGEA3 ID2 GNL3 VCAN S100A10 CRIP1 TFF1

Down-regulated or lower (21):
ANOS1 AQP1 ARHGDIB CADM1 CD24 CD44 DAPK1 EIF1AY ENTPD1 GLS HSPA1A JCHAIN PKP2 PLAC8 PNMA2 RBP1 SCGB1A1 SNAP25 TNFSF10 VSNL1 YTHDF1

Gene set: LJP005 SKBR3 3H-BX-912-3.33
